# Up-regulated Genes In HdhQ111 Mice Treated With Htt ASOs Vs Control GSE97101

Organism: Mus musculus
Source: Enrichr library HDSigDB Mouse 2021
Set type: gene signatures collected for Huntington's disease research
Resource: https://www.hdinhd.org/

Genes (22):
- Angpt2 (angiopoietin 2)
- Cd93 (CD93 antigen)
- Dpp4 (dipeptidylpeptidase 4)
- Gbp2b (guanylate binding protein 2b)
- Icam1 (intercellular adhesion molecule 1)
- Ifi44 (interferon-induced protein 44)
- Ifit1bl1 (interferon induced protein with tetratricpeptide repeats 1B like 1)
- Ifitm2 (interferon induced transmembrane protein 2)
- Il2rg (interleukin 2 receptor, gamma chain)
- Irf7 (interferon regulatory factor 7)
- Lgals9 (lectin, galactose binding, soluble 9)
- Nlrc5 (NLR family, CARD domain containing 5)
- Nos2 (nitric oxide synthase 2, inducible)
- Oas2 (2'-5' oligoadenylate synthetase 2)
- Piezo1 (piezo-type mechanosensitive ion channel component 1)
- Slc38a5 (solute carrier family 38, member 5)
- Slc40a1 (solute carrier family 40 (iron-regulated transporter), member 1)
- Slfn5 (schlafen 5)
- Tbx1 (T-box 1)
- Unc45b (unc-45 myosin chaperone B)
- Ushbp1 (USH1 protein network component harmonin binding protein 1)
- Zbp1 (Z-DNA binding protein 1)

Study: GSE97101
